Organism: Homo sapiens
Source: Enrichr library LINCS L1000 Chem Pert
Set type: genes differentially expressed after treatment with a drug or compound
Resource: https://clue.io/

Up-regulated or higher (67):
DYNLT3, SLC67A1, SNAI2, MARCKS, AGR2, TSPYL5, MVP, S100A9, MICAL1, CRISP3, TBC1D9, PLAC8, CCL5, TRIM16, NR2F2, RBP1, POLD4, ALDH3A1, H2BC4, SFN, YPEL5, SMAD3, CDKN1A, AKAP12, QPCT,
NKG7, NEFH, BGN, TXN, PHLDA2, PHLDA1, TPM2, H2AC6, LGALS1, ALDH1A3, DDB2, SERPINB2, MBNL2, PHLDA3, LY6D, SESN1, S100A12, KLF4, ZMAT3, CYBB, FOSL1, DNAJB2, DDIT4, STK10, OPN3,
MAGED2, RNF11, MCOLN1, FDXR, PYCARD, GADD45A, MDM2, PIR, CSTA, LAMP5, PLA1A, UPK1B, TRIM22, S100A8, BASP1, OBSL1, H2BC21

Down-regulated or lower (66):
- DPT (dermatopontin)
- TIMP3 (TIMP metallopeptidase inhibitor 3)
- NIBAN1 (niban apoptosis regulator 1)
- TMPO (thymopoietin)
- SMAD1 (SMAD family member 1)
- CXADR (CXADR cell adhesion molecule)
- CSRP2 (cysteine and glycine rich protein 2)
- MXRA5 (matrix remodeling associated 5)
- CRLF1 (cytokine receptor like factor 1)
- PRKAR2B (protein kinase cAMP-dependent type II regulatory subunit beta)
- DUT (deoxyuridine triphosphatase)
- DPYD (dihydropyrimidine dehydrogenase)
- EZH2 (enhancer of zeste 2 polycomb repressive complex 2 subunit)
- IGHM (immunoglobulin heavy constant mu)
- NMU (neuromedin U)
- SCRG1 (stimulator of chondrogenesis 1)
- P4HTM (prolyl 4-hydroxylase, transmembrane)
- SMC4 (structural maintenance of chromosomes 4)
- PTN (pleiotrophin)
- GREM1 (gremlin 1, DAN family BMP antagonist)
- CCNB2 (cyclin B2)
- TACC3 (transforming acidic coiled-coil containing protein 3)
- DNAJB6 (DnaJ heat shock protein family (Hsp40) member B6)
- NCAPH (non-SMC condensin I complex subunit H)
- KIF11 (kinesin family member 11)
- RCAN1 (regulator of calcineurin 1)
- CXCL2 (C-X-C motif chemokine ligand 2)
- HMGB2 (high mobility group box 2)
- RCAN2 (regulator of calcineurin 2)
- PLEKHJ1 (pleckstrin homology domain containing J1)
- TMEM158 (transmembrane protein 158)
- CHEK1 (checkpoint kinase 1)
- LMNB1 (lamin B1)
- FEN1 (flap structure-specific endonuclease 1)
- POLE2 (DNA polymerase epsilon 2, accessory subunit)
- GINS2 (GINS complex subunit 2)
- DDC (dopa decarboxylase)
- DEK (DEK proto-oncogene)
- TNC (tenascin C)
- MELK (maternal embryonic leucine zipper kinase)
- CKB (creatine kinase B)
- FHL1 (four and a half LIM domains 1)
- NR1H2 (nuclear receptor subfamily 1 group H member 2)
- CCNE2 (cyclin E2)
- KIF15 (kinesin family member 15)
- PMM2 (phosphomannomutase 2)
- CCDC86 (coiled-coil domain containing 86)
- ENO1 (enolase 1)
- PCP4 (Purkinje cell protein 4)
- IMPA2 (inositol monophosphatase 2)
- TAGLN2 (transgelin 2)
- EFHD1 (EF-hand domain family member D1)
- FOXF1 (forkhead box F1)
- SLC26A3 (solute carrier family 26 member 3)
- IGFBP5 (insulin like growth factor binding protein 5)
- CDCA8 (cell division cycle associated 8)
- SDC2 (syndecan 2)
- TFPI (tissue factor pathway inhibitor)
- SPARC (secreted protein acidic and cysteine rich)
- PDLIM1 (PDZ and LIM domain 1)
- MYLK (myosin light chain kinase)
- CCNF (cyclin F)
- ATAD2 (ATPase family AAA domain containing 2)
- SLC75A1 (solute carrier family 75 member 1)
- GPR88 (G protein-coupled receptor 88)
- IDO1 (indoleamine 2,3-dioxygenase 1)

Gene list: LJP008 MCF7 24H-LY2603618-3.33
